# BRD-K97399794_-666_HEPG2_6.0_h_10.0_um

Organism: Homo sapiens
Source: Harmonizome dataset LINCS L1000 CMAP Signatures of Differentially Expressed Genes for Small Molecules
Set type: small molecule perturbation
Association: gene-small molecule associations by differential expression of gene following small molecule perturbation
Measurement: gene expression by L1000 assay

Increased expression (91):
- 1060P11.3
- AKR1C1 (aldo-keto reductase family 1 member C1)
- AKR1C3 (aldo-keto reductase family 1 member C3)
- AMIGO2 (adhesion molecule with Ig like domain 2)
- APBB2 (amyloid beta precursor protein binding family B member 2)
- AQP1 (aquaporin 1 (Colton blood group))
- AREG (amphiregulin)
- BAG3 (BAG cochaperone 3)
- BHLHE41 (basic helix-loop-helix family member e41)
- BTG2 (BTG anti-proliferation factor 2)
- CAV1 (caveolin 1)
- CD44 (CD44 molecule (IN blood group))
- CD9 (CD9 molecule)
- CHIC2 (cysteine rich hydrophobic domain 2)
- CLIC4 (CLIC family member 4)
- COL4A5 (collagen type IV alpha 5 chain)
- COL4A6 (collagen type IV alpha 6 chain)
- COLEC12 (collectin subfamily member 12)
- CREB3L2 (cAMP responsive element binding protein 3 like 2)
- CTSK (cathepsin K)
- DNAJC6 (DnaJ heat shock protein family (Hsp40) member C6)
- DUSP3 (dual specificity phosphatase 3)
- ENO2 (enolase 2)
- EPAS1 (endothelial PAS domain protein 1)
- FABP4 (fatty acid binding protein 4)
- FOSL1 (FOS like 1, AP-1 transcription factor subunit)
- FST (follistatin)
- GREM1 (gremlin 1, DAN family BMP antagonist)
- HK2 (hexokinase 2)
- HLA-DQA1 (major histocompatibility complex, class II, DQ alpha 1)
- HLA-DQB1 (major histocompatibility complex, class II, DQ beta 1)
- INHBA (inhibin subunit beta A)
- ITGA5 (integrin subunit alpha 5)
- KANK1 (KN motif and ankyrin repeat domains 1)
- KLHL9 (kelch like family member 9)
- KRT14 (keratin 14)
- KRT6B (keratin 6B)
- KYNU (kynureninase)
- LDB3 (LIM domain binding 3)
- LDOC1 (LDOC1 regulator of NFKB signaling)
- LMO3 (LIM domain only 3)
- LXN (latexin)
- MAFF (MAF bZIP transcription factor F)
- MAP1B (microtubule associated protein 1B)
- MAP7 (microtubule associated protein 7)
- MFAP5 (microfibril associated protein 5)
- MLPH (melanophilin)
- MT1E (metallothionein 1E)
- MT1F (metallothionein 1F)
- MT1G (metallothionein 1G)
- MT1H (metallothionein 1H)
- MT1HL1 (metallothionein 1H like 1)
- MT1M (metallothionein 1M)
- MT1X (metallothionein 1X)
- MT2A (metallothionein 2A)
- MYOF (myoferlin)
- NCAM1 (neural cell adhesion molecule 1)
- NIBAN1 (niban apoptosis regulator 1)
- NNMT (nicotinamide N-methyltransferase)
- NRN1 (neuritin 1)
- NT5E (5'-nucleotidase ecto)
- PDLIM3 (PDZ and LIM domain 3)
- PRNP (prion protein (Kanno blood group))
- RARRES1 (retinoic acid receptor responder 1)
- RCAN1 (regulator of calcineurin 1)
- RSL1D1 (ribosomal L1 domain containing 1)
- RSRP1 (arginine and serine rich protein 1)
- SCG5 (secretogranin V)
- SCUBE2 (signal peptide, CUB domain and EGF like domain containing 2)
- SEMA3C (semaphorin 3C)
- SERPINE1 (serpin family E member 1)
- SFRP1 (secreted frizzled related protein 1)
- SLC38A1 (solute carrier family 38 member 1)
- SLC5A3 (solute carrier family 5 member 3)
- SPOCK1 (SPARC (osteonectin), cwcv and kazal like domains proteoglycan 1)
- SQOR (sulfide quinone oxidoreductase)
- SRGN (serglycin)
- STC1 (stanniocalcin 1)
- STEAP1 (STEAP family member 1)
- SULF1 (sulfatase 1)
- SYNM (synemin)
- TFPI (tissue factor pathway inhibitor)
- THBS1 (thrombospondin 1)
- TIMP3 (TIMP metallopeptidase inhibitor 3)
- TM4SF1 (transmembrane 4 L six family member 1)
- TMEM158 (transmembrane protein 158)
- TMEM45A (transmembrane protein 45A)
- TPD52 (tumor protein D52)
- TRPS1 (transcriptional repressor GATA binding 1)
- UCHL1 (ubiquitin C-terminal hydrolase L1)
- VCAN (versican)

Decreased expression (38):
- ADGRG2 (adhesion G protein-coupled receptor G2)
- AGT (angiotensinogen)
- AK1 (adenylate kinase 1)
- BEX3 (brain expressed X-linked 3)
- C2CD5 (C2 calcium dependent domain containing 5)
- C7 (complement C7)
- CCNA2 (cyclin A2)
- CEBPA (CCAAT enhancer binding protein alpha)
- CLPX (caseinolytic mitochondrial matrix peptidase chaperone subunit X)
- CTSH (cathepsin H)
- DLGAP5 (DLG associated protein 5)
- DMAC2L (distal membrane arm assembly component 2 like)
- EZH2 (enhancer of zeste 2 polycomb repressive complex 2 subunit)
- FXYD2 (FXYD domain containing ion transport regulator 2)
- GGH (gamma-glutamyl hydrolase)
- GSTA1 (glutathione S-transferase alpha 1)
- HDAC2 (histone deacetylase 2)
- HMGCS1 (3-hydroxy-3-methylglutaryl-CoA synthase 1)
- HSPA1A (heat shock protein family A (Hsp70) member 1A)
- IFI27 (interferon alpha inducible protein 27)
- IFIT1 (interferon induced protein with tetratricopeptide repeats 1)
- IFITM2 (interferon induced transmembrane protein 2)
- IFITM3 (interferon induced transmembrane protein 3)
- IGFBP2 (insulin like growth factor binding protein 2)
- ISG15 (ISG15 ubiquitin like modifier)
- KIF14 (kinesin family member 14)
- KIF20A (kinesin family member 20A)
- LAPTM4B (lysosomal protein transmembrane 4 beta)
- MSH6 (mutS homolog 6)
- NCK1 (NCK adaptor protein 1)
- NR2F6 (nuclear receptor subfamily 2 group F member 6)
- POLE2 (DNA polymerase epsilon 2, accessory subunit)
- RGS1 (regulator of G protein signaling 1)
- RHOBTB3 (Rho related BTB domain containing 3)
- SERPING1 (serpin family G member 1)
- TNFSF10 (TNF superfamily member 10)
- TOP2A (DNA topoisomerase II alpha)
- ZMYM2 (zinc finger MYM-type containing 2)
